Silenced gene: ZNF789
Species: Homo sapiens
Database: CM4AI KOLF21J CRISPRi Gene Perturbation Atlas, Harmonizome

Up-regulated genes (216):
ABCD2, ACOD1, ACTL10, ADARB1, AGR2, ALDH3B1, ALOX15B, ANKRD33, AP3M2, APBB1IP, APOL6, AQP7, ART3, ASCL2, ASIC4, ATF2, ATP13A5, ATP1A4, AZGP1, B3GALT2, B3GNT3, BAAT, BARHL2, BHLHE40, BPIFC,
BRDT, BTLA, C9orf43, CA9, CACYBP, CAGE1, CATSPERD, CATSPERZ, CCDC112, CCDC38, CCDC88B, CCNP, CD8B, CD96, CDKN1C, CDKN2D, CFAP46, CHPT1, CILP, CIMAP1B, CLDN14, CLDN22, CLDN5, CNDP1, CORT,
CPLX1, CRB1, CRYZL2P-SEC16B, CSAG3, CSMD3, CSPG4, CSTA, CTC1, CTSB, CXCL16, CYB5R3, CYP27B1, CYP2E1, CYP4Z1, CYSLTR1, DDN, DEFB131B, DHRS9, DLX4, DNAJC5G, DRICH1, DUSP13B, DUSP29, EBI3, EEF1E1,
EFEMP1, EVPLL, F11, FAM90A1, FGF23, FIMP1, GAPDHS, GBP1, GFI1B, GLYATL1B, GPR33, GSTT2, GUCY2F, H4C11, HCRT, HES2, HKDC1, HNF1B, HTRA4, IDH3A, IFNAR2, IL16, IL18R1, IP6K1, IQANK1,
IQCJ, IRX4, KANSL3, KCND3, KCNH3, LECT2, LILRB3, LMNTD1, LURAP1L, LY6G5C, MAGEB17, MAGEC3, MAP4K2, MAPK8IP2, MEGF8, MEOX1, MEPE, MESP1, MFAP3, MPLKIP, MRPL38, MSANTD1, MUC16, MXRA5, MYF6,
NAA11, NBPF8, NEURL1B, NIPSNAP3B, NOTCH4, NOX3, NPAS1, NPIPA7, NRROS, NT5C3A, OAS2, OR1F1, OR2A7, OR6B1, OTX1, P2RX1, PABPC1L2A, PATE2, PCDHB4, PCDHGA11, PCMT1, PDE4DIP, PDYN, PECAM1, PKP3,
PLA2G2A, PLCG1, PLS1, PLXNA4, PPP1R27, PRCD, PRH2, PRKRA, PROKR1, PRR23A, PRSS38, PSORS1C1, PTGER2, PVRIG, RAB36, RHOV, ROPN1, RTL9, SEMA4G, SEMA6C, SERTM2, SH2B1, SIRPG, SLC25A45, SLC35D3,
SLC35H1, SLC52A1, SLC6A18, SLC6A2, SLCO2B1, SMARCD1, SMCO3, SOHLH1, SP110, SP140L, SPAG4, SPDYE2B, SPX, STEAP4, STOML3, SYNE3, TACR1, TAFA3, TAS2R1, TBATA, TBX21, TBX22, TCF7L2, TIGD3, TLR4,
TMEM179, TMEM86B, TNFRSF13B, TPSD1, TSNAXIP1, TSSK6, U2AF1L4, UNC45B, VN1R1, VWA3A, VXN, WFDC13, ZNF285, ZNF611, ZNF737, ZPBP
